Organism: Mus musculus
Source: Enrichr library RNAseq Automatic GEO Signatures Mouse
Set type: genes differentially expressed between conditions of a GEO RNA-seq study

Up-regulated or higher (250):
2700049A03Rik, Abca12, Abcf2, Agrn, Ahcyl2, Ahnak, AI661453, Akap9, Aldh3b2, Als2cl, Ankrd49, Ankrd52, Anxa8, Aqp3, Arhgef4, Atl2, Atp11b, Atp2c2, B4galnt3, Bdp1, Bicd2, Bicdl1, Btaf1, Cc2d1a, Ccdc120,
Ccdc85c, Cdc20, Cdc42bpg, Cdc50b, Cdcp1, Cdh1, Cdh3, Cdk8, Celsr2, Cep170b, Cers3, Ces2g, Cfap43, Cip2a, Ckmt1, Clcf1, Cluh, Col17a1, Cpm, Ctcf, Cyp4f39, Ddx27, Ddx51, Def8, Dennd2c,
Dgka, Dgkq, Dhcr24, Dhx30, Dnmt1, Dock6, Dock9, Dsc3, Dsg1b, Dsg3, Dsp, Duox1, Dusp7, Dusp9, E2f8, Efnb2, Entr1, Eps8l2, Erbb2, Erbb3, Ercc6, Ereg, Esrp2, Evpl, Fam120c,
Fanca, Fat1, Fat2, Fbxo9, Fcsk, Fhdc1, Flnb, Flvcr2, Fnbp4, Gja1, Gjb2, Gltp, Gm10241, Gm12918, Gm15710, Gm6565, Gm9385, Golga2, Grhl1, Gtf3c1, H2ac11, Has3, Hmgcr, Hr, Hs3st1,
Hspa1b, Htr1b, Il17re, Ippk, Irx3, Itga6, Itpr3, Ivl, Jag2, Jarid2, Kdm2b, Kdm6a, Kif1c, Klf4, Krabd3, Krt6a, Krt80, Kti12, L1cam, Ldlr, Lgalsl, Lig3, Llgl2, Lrba, Lrch1,
Lrig1, Lsr, Lss, Lypd6b, Macf1, Map7, Mapk6, Mark3, Mark4, Marveld3, Mat2a, Mcm2, Mdn1, Mid1ip1, Mink1, Atr, Mpzl2, Mybbp1a, Myo18a, Nbeal2, Ncbp1, Ndufs1, Net1, Nipal4, Nkpd1,
Nod2, Nol11, Arc, Nup205, Osbpl3, Pak4, Pak6, Pard3, Pcdhgb7, Pde12, Perm1, Pgap2, Phlda2, Pi15, Pkp1, Pkp3, Pla2g4b, Pla2g4e, Plcg1, Plch2, Pld2, Plekha5, Plekha6, Plekhh3, Pls3,
Plxnb1, Pmpca, Pnma6e, Pnpla1, Pop1, Ppfia1, Ppfia3, Ppif, Ppip5k1, Ppl, Ppp1r13l, Ppp4r1, Prdm1, Prom2, Ptgfrn, Ptpn13, Ptpn3, Ptprf, Rapgef5, Dsc1, Rcor1, Rdh11, Reln, Ripk4, Rnf167,
RP23-325D10.3, Rtkn, Sack1g, Sack1h, Scap, Sdc1, Sec23b, Serpinb3b, Sf3b3, Sipa1l3, Slc22a23, Slc26a9, Slc35f2, Slc35g1, Smug1, Sowahc, Sptbn2, Sult2b1, Syde2, Syne2, Tacstd2, Tarbp1, Tiam1, Tincr, Tmem125,
Tmem63b, Tmem72, Tmem79, Tnpo2, Tns4, Trim29, Trim62, Trp63, Trpv3, Ttc13, Unc45a, Vdac1, Wnt10a, Xpo7, Yap1, Yrdc, Zdhhc5, Zfp185, Zfp598, Zfp687, Zfp7, Zfp750, Zfp92, Zfp961, Zw10

Down-regulated or lower (250):
Pde6a, Klra4, Ogfrl1, Prr13, Fam3c, H2-M9, S100a8, Anp32a, Myl4, Stox2, Ankrd44, Olfml3, Gm7389, Gm13423, Tapbp, Cdkn2d, Fgf9, Adora3, Klkb1, Eif4e3, Bex1, Mfge8, Emp3, Cavin3, Cthrc1,
Slc39a1, Rtp4, H2az2, Tmsb4x, Calml4, Nrp1, Gng11, Dusp23, Tmem176b, Tzmp1, Ddah2, St8sia1, Calb1, Tspan32, Hcls1, Trim2, Galnt17, Fndc5, Ftl1, Cp, Fam149a, Trex2, Gnai2, Rbpms, Pgf,
Gca, Lrrn4cl, S100a13, Gabarap, Ppm1m, Chst12, Tgfb1i1, Cdkn1c, Nes, Kdelr3, Gchfr, Ubd, Psmb9, Nrgn, Tacc1, Rac2, Mmp9, Arhgdib, Mgst1, Tuba1a, Ank2, Dpysl2, Sod3, RP23-296K6.1, Sh3bgrl3,
Trim12c, Ube2l6, Lgals1, Phf11d, C1qtnf5, Bst2, Serpinb9, Plac8, Ca5b, Rcn3, Ebi3, Samtor, Pim1, Rad1, Klhl32, Efemp2, Slc7a7, Srpx2, Steap1, Eid1, Csrp2, Serf2, Gzmb, Ferry3, Sparc,
Ninj1, Tceal9, Itgb1bp1, Krtcap2, Mest, Fahd1, Gng2, Bfar, Lbh, Arxes1, Ifitm2, Lfng, Serpinf1, Etfrf1, Khdrbs3, Isoc2a, Ccdc28b, Sri, Ptpn7, Gimap3, Psmb8, Tnfsf12, Msln, Entpd2, Rbms2,
Camk1, Spry2, Mxra7, Cpz, Npffr1, Aamdc, Gulp1, Klra7, Csta2, Tmem87a, Casp6, Hbb-bt, Rab4b, Cd300lb, Gm10146, Gng5, Rras, Slc6a1, Sncg, Tfpi2, Irf1, C2, Tnni1, Loxl3, Rgs3,
Prr15, Adora1, Vegfd, Gmfg, Ypel2, Acad12, Gpx3, Lat2, Timp1, Apobec3, Atxn10, Stfa2l1, Steap3, Sms, Cd47, Ifnar2, Rbpms2, Mylk4, 4931440P22Rik, Sod1, Tmem243, Ftl1-ps1, Zfhx3, Ms4a4b, S1pr3,
Plp1, Crlf1, Cep85, Asb18, Calm3, Chpt1, Pecam1, R3hdm4, H2-Q7, Fbxo4, Cxcl14, Rgs4, Col27a1, Cd38, Gja4, Prss23, Zfp874b, H2-Q4, Marf1, Saa3, Rtl8b, Neurl3, Slx1b, Cela1, Iqcb1,
Fkbp7, Tor1aip1, Syt11, Sox11, Ndn, Gm12481, Tmem263, Limd2, Ppm1h, Dock10, Prcp, Wdfy1, Unc13a, Gstm2, Peg12, Grap, Fuca1, Gng10, Galntl6, Cst3, B2m, Gm12792, Cstdc4, Adora2b, Gab3,
Ggt5, Gzma, Mxd4, Gm2026, Tnnc1, Zmat5, Ctcfl, Acta2, Gpank1, Rilpl2, AW822252, Zbtb38, Mc1r, Dynlt2b, Tasl, Treml2, Gstt2, Zfp991, Cygb, Iqck, Pak2, Thyn1, Nfia, Blvrb, Tnnt1

Gene set: Imq-Treated Wt Trex2 Skin GSE74528 1
Study: GSE74528
